Entecavir (monohydrate)_HT-29
Homo sapiens, Harmonizome dataset Tahoe Therapeutics Tahoe 100M Perturbation Atlas

Entecavir (monohydrate) perturbation in HT-29 cell line (Tahoe Therapeutics)

Set type: drug perturbation
Association: gene-drug perturbation associations by differential expression of gene following drug perturbation
Measurement: gene expression by RNA-seq

Increased expression (100):
EZR, LMO7, AHNAK, SAMD12, PTK2, STK24, FNDC3B, AGAP1, TXNRD1, NF1, CCSER1, ATXN1, PICALM, ARHGAP32, MBNL1, CD55, TBL1XR1, EXT1, CTNND1, ST14, DST, JMJD1C, PRELID2, BCL2L1, PLAUR,
PDZD8, FRY, LRBA, DSCAM, NAMPT, ZBTB20, AKAP13, PDE4D, ZMYM2, GSK3B, ARHGEF12, SMAD3, ERRFI1, SNTB1, PTPN12, MAL2, ETV6, VCL, ZFAND3, SLC45A4, CYRIB, CD2AP, MYH9, PATJ, PAN3,
IQGAP1, ARHGAP26, YWHAZ, PRKN, RAD21, FAT1, ITGB1, TRAPPC9, ARL5B, KDM6A, TIPARP, MBD5, TMTC2, CYP3A5, FOXO1, PTBP3, IMMP2L, PTPRK, ZNF292, ATAD2, LCOR, GMDS, NEDD4L, DSPP, AFDN,
CSNK1A1, BIRC6, ITPKC, AFF1, SLC7A11, RBM39, EHF, TM9SF3, ERBIN, RHPN2, MECOM, ESYT2, VMP1, SPRED2, EPS8, HIVEP2, USP3, RERE, KMT2C, WWC1, TNFRSF10B, ROCK2, CDK19, IGF2BP2, LPP

Decreased expression (100):
- FTL (ferritin light chain)
- RPS6 (ribosomal protein S6)
- RPS19 (ribosomal protein S19)
- TMSB10 (thymosin beta 10)
- TPT1 (tumor protein, translationally-controlled 1)
- GAPDH (glyceraldehyde-3-phosphate dehydrogenase)
- RPLP1 (ribosomal protein lateral stalk subunit P1)
- RPL23 (ribosomal protein L23)
- PTMA (prothymosin alpha)
- HSP90B1 (heat shock protein 90 beta family member 1)
- RPS8 (ribosomal protein S8)
- RPLP2 (ribosomal protein lateral stalk subunit P2)
- RPL35A (ribosomal protein L35a)
- RPS3 (ribosomal protein S3)
- PABPC1 (poly(A) binding protein cytoplasmic 1)
- RPS13 (ribosomal protein S13)
- RPS11 (ribosomal protein S11)
- RPL12 (ribosomal protein L12)
- RPL31 (ribosomal protein L31)
- RPL18 (ribosomal protein L18)
- RPL11 (ribosomal protein L11)
- RPL28 (ribosomal protein L28)
- RPL34 (ribosomal protein L34)
- RPS23 (ribosomal protein S23)
- RPL19 (ribosomal protein L19)
- RPL9 (ribosomal protein L9)
- RPS5 (ribosomal protein S5)
- RPS16 (ribosomal protein S16)
- RPS21 (ribosomal protein S21)
- ACTG1 (actin gamma 1)
- RPS25 (ribosomal protein S25)
- RPL21 (ribosomal protein L21)
- RPL37A (ribosomal protein L37a)
- RPL27A (ribosomal protein L27a)
- B2M (beta-2-microglobulin)
- RPS12 (ribosomal protein S12)
- EIF2S2 (eukaryotic translation initiation factor 2 subunit beta)
- RPL8 (ribosomal protein L8)
- S100A10 (S100 calcium binding protein A10)
- RPS27A (ribosomal protein S27a)
- FTH1 (ferritin heavy chain 1)
- RPL37 (ribosomal protein L37)
- RPL13A (ribosomal protein L13a)
- RPLP0 (ribosomal protein lateral stalk subunit P0)
- RPL5 (ribosomal protein L5)
- RPS27 (ribosomal protein S27)
- RPL7 (ribosomal protein L7)
- SERF2 (small EDRK-rich factor 2)
- RPS14 (ribosomal protein S14)
- RPS29 (ribosomal protein S29)
- EIF1 (eukaryotic translation initiation factor 1)
- RPL36 (ribosomal protein L36)
- HMGA1 (high mobility group AT-hook 1)
- RPL7A (ribosomal protein L7a)
- RPL26 (ribosomal protein L26)
- HSPA5 (heat shock protein family A (Hsp70) member 5)
- RPS17 (ribosomal protein S17)
- LYZ (lysozyme)
- ATP5F1E (ATP synthase F1 subunit epsilon)
- RPS24 (ribosomal protein S24)
- EGR1 (early growth response 1)
- RPL35 (ribosomal protein L35)
- RPS10 (ribosomal protein S10)
- RPL36A (ribosomal protein L36a)
- CALR (calreticulin)
- RPL32 (ribosomal protein L32)
- S100A6 (S100 calcium binding protein A6)
- HSP90AA1 (heat shock protein 90 alpha family class A member 1)
- P4HB (prolyl 4-hydroxylase subunit beta)
- VIM (vimentin)
- RPS4X (ribosomal protein S4 X-linked)
- GSTP1 (glutathione S-transferase pi 1)
- S100P (S100 calcium binding protein P)
- S100A9 (S100 calcium binding protein A9)
- LOC102724023 (glutamine amidotransferase class 1 domain containing 3B)
- NUCKS1 (nuclear casein kinase and cyclin dependent kinase substrate 1)
- CNRIP1 (cannabinoid receptor interacting protein 1)
- LMNA (lamin A/C)
- SLC25A5 (solute carrier family 25 member 5)
- RACK1 (receptor for activated C kinase 1)
- GOLGA4 (golgin A4)
- ASTN2 (astrotactin 2)
- RPL10A (ribosomal protein L10a)
- HSPD1 (heat shock protein family D (Hsp60) member 1)
- YBX1 (Y-box binding protein 1)
- POTEF (POTE ankyrin domain family member F)
- PPDPF (pancreatic progenitor cell differentiation and proliferation factor)
- SQSTM1 (sequestosome 1)
- PSMA7 (proteasome 20S subunit alpha 7)
- RPL38 (ribosomal protein L38)
- EEF2 (eukaryotic translation elongation factor 2)
- RPL27 (ribosomal protein L27)
- FOSB (FosB proto-oncogene, AP-1 transcription factor subunit)
- GNAS (GNAS complex locus)
- RPL17-C18orf32 (RPL17-C18orf32 readthrough)
- ENO1 (enolase 1)
- MT2A (metallothionein 2A)
- FAU (FAU ubiquitin like and ribosomal protein S30 fusion)
- HMGB1 (high mobility group box 1)
- UQCRB (ubiquinol-cytochrome c reductase binding protein)
